Organism: Homo sapiens
Source: BioGRID ORCS
Library: Human CRISPR Library v.1.1 (CRISPRn, knockout, Cas9)
Format: Pool, negative selection
Genes scored: 17995
Analysis: BAGEL
Hit criterion: Score.1 (Bayes Factor) > 0.0
Study: Behan FM (2019), PMID 30971826

Hits (1344):
RSL24D1, ERVW-1, USP17L5, IFITM3, NOP58, RPS27A, POTEM, EEF1A1, YBX1, RPL26, PSMC2, LUC7L3, SRSF11, SRBD1, NCBP1, AQR, HNRNPK, SUPT6H, RBM17, RPS7, NOP56, HAUS1, WDR1, SLU7, CCNK,
SF3B2, ARIH1, CAPZB, NAA38, CCNA2, PHB2, EIF1AX, CDC23, POLA2, GINS4, RAD51, PKMYT1, TCP1, UBA52, XAB2, UBE2M, RPL10A, SPDL1, COPB1, DBF4, KCMF1, NEDD1, SART3, CTDP1, SF3B4,
RPL11, PRPF31, PCNA, KIF23, INTS9, WEE1, PPWD1, RPS15A, ABCB7, SPC24, PAFAH1B1, SUPT5H, CCT3, NIFK, SBDS, DDX56, INTS11, IGBP1, PSMA1, HSPA9, WDR33, PSMC4, COPB2, GOLGA6A, RBX1,
XRCC6, RPL24, DBR1, RPS3, VPS28, VCP, UBR4, UBL5, UBE2I, TOP2A, TICRR, THOC2, TBC1D3F, SRSF3, SRSF2, SRP54, SNRPG, SNRPF, SNRPE, SNRPD3, SNRPD1, SNRPA1, SNRNP200, SMU1, SMC4,
SF3B5, SF3B3, SF3B6, SF3A3, SF1, SEC61A1, SARS1, RUVBL2, RTF2, RRM1, RPS8, RPS4X, RPS29, RPS28, RPS23, RPS20, RPS19, RPS15, RPS12, RPS11, RPL7, RPL5, RPL38, RPL37A, RPL34,
RPL32, RPL3, RPL21, RPL19, RPL18A, RPL17, RPL15, RPA3, RGPD6, RGPD2, RBMX, RAN, PUF60, PSMD12, PSMD11, PSMB3, PSMA6, PSMA3, PSMA2, PRPF38A, PRPF19, PRELID1, PRAMEF6, PPP2CA, POLR2K,
POLR2B, POLR2A, POLD1, PLK1, PHF5A, ORC6, NUTF2, NPIPA5, SNU13, NEDD8, NAA50, MAGOH, MAD2L1, LSM3, LSM2, LRR1, LCE1E, KIF11, HMGCS1, H2BC7, H2BC3, H2AC14, HINFP, FAU, FAM86B1,
ESPL1, ERH, EIF4A3, EFTUD2, DTL, DHDDS, DARS1, CSE1L, CPSF3, CKAP5, CDK1, CDC7, CDC27, CDC16, CCT8, BIRC5, BCL2L2-PABPN1, BANF1, AURKB, ANAPC10, ANAPC1, ABCE1, RANGAP1, CENPM, CIAO3,
TTC27, PPIL2, ANAPC4, MAK16, ARL2, YJU2, CENPK, NUBP1, BCAS2, ZNHIT2, SEC13, POLR2F, CRNKL1, POLR2C, SS18L2, GTPBP4, SRSF1, DYNLRB1, TRAPPC8, DCTN6, LSM5, ANAPC5, RPS16, PRPF4, SPC25,
SYMPK, DCTN3, GINS2, DTYMK, VPS25, EEF2, ECD, TRAPPC3, ACTR1A, TRMT112, RPL36, PSMD6, NUP85, RPSA, RPL36A, MCM7, PMF1, GNL3, PMPCB, CFAP298, LSM7, POLR2G, NSF, NSL1, PSMC3,
SACM1L, POLR1F, RRN3, PTPN23, KIN, PSMB4, NAPG, RPLP1, DDX5, PRPF8, CHEK1, PMPCA, IPO13, LONP1, CLP1, ACTR10, MCM2, RPL6, RSL1D1, POLR1B, UXT, RPL7A, EXOSC9, CENPW, NCBP2,
RPL13, CDK9, RHOQ, EIF3B, RBM39, CDT1, GINS1, GPN2, TONSL, CENPA, DHX37, EXOSC6, POLR3A, ST3GAL1, TUBG1, NPAT, EIF3A, SRP19, RPL23, MFAP1, RPP38, EIF3D, CDC5L, RPA2, GOSR2,
POLR3B, KIF18A, TPX2, CDC45, THOC7, MDN1, NPLOC4, RPA1, ALYREF, NUP133, NCAPD2, ISCU, CWC22, EIF2B5, POLD2, GPN1, GTF2B, POP5, POLR2D, U2AF1, PSMA7, WDR3, RACGAP1, KAT8, SNRNP27,
H2BC9, PRPF38B, CHMP2A, INTS4, POLR3H, HJURP, RACK1, DYNC1I2, RPS14, RPL22, POLR2H, NOP16, AARS1, RBM14, NARS1, RPS5, CDK11A, SEC61G, HAUS3, CDC37, SNAP23, ERCC3, HEATR1, GAPDH, WDR43,
NCAPG, RPL13A, MPHOSPH10, AAMP, PSMB2, DDX21, SSU72, SDE2, CEP192, H3C14, UFD1, MCM3AP, PCBP2, POLE, USP39, CCT6A, TRAPPC2, NUF2, BRF2, LARS1, GSPT1, DDX18, SKA1, COPS5, PSMB5,
MED30, SAP30BP, LSM4, RPL8, ATP2A2, GTF2E2, DUT, COPZ1, SNRNP25, DIMT1, NCAPG2, PHB1, H3C13, RBMXL1, ZBTB35, CNOT3, MEPCE, PMF1-BGLAP, KRTAP5-10, YKT6, RPL23A, RPL27A, CDC20, EXOSC3, ANKLE2,
PRIM1, NAPA, DNAJA3, TOPBP1, MED14, MTBP, KPNB1, MCM5, SNRPD2, TANGO6, VIRMA, PSMB7, SNW1, PRC1, SUPT16H, IPO11, RPS21, EIF2B4, DDX54, PPAN, SNRPB, MTREX, RCC1, BUD23, POLD3,
FCF1, HAUS6, TSR2, KIF4A, TUBGCP4, CHAF1B, TBCD, NSA2, WDR75, TSG101, MED11, KANSL2, PSMB1, PPIL4, DONSON, MCM6, MED6, PWP2, NOP2, POLR2E, DHX15, U2AF2, NIP7, PFDN2, NKAP,
RPS24, PLRG1, TNPO3, RPL7L1, PRELID3B, ATP6V1A, TUBA1B, SGO1, RFC5, EIF2S3, PPP1R12A, SF3A2, VARS1, PPP1R7, PSMD14, PSMD3, TIMELESS, RPL31, TUT1, COPS2, TUBGCP3, COPA, ATP6V0C, DDX10, ZNG1A,
HAUS5, RPL14, FBXW11, PSMA5, URI1, UBAP1, TXNL4A, SKP1, RPS9, PSMC6, PPP2R1A, PPP1CB, POLR2I, CENPN, CCT2, RPAP1, UBE2D3, WDR70, BUB3, UBE2C, DAD1, DHX8, ANAPC2, IMP3, POLR2L,
COPE, NUP155, EIF2B2, CDC123, PSMG4, BCL2L1, SRSF7, ALG11, GGTLC2, UPF1, SEH1L, EIF3F, RPL18, DDB1, MARS1, U2SURP, TMA7, THOC3, RRP9, RNF113A, MED31, PGAM4, EPRS1, PSMD2, RRM2,
MAD2L2, MZT1, DDX47, CRCP, WBP11, RPP14, CLNS1A, PPP1R11, DCTN2, HAUS7, CENPC, DKC1, LYRM4, RPL30, RUVBL1, CENPE, DHX16, POLE2, NOL6, TERF1, INTS8, RBBP6, KARS1, INTS2, ATR,
UPF2, CPSF2, NAT10, RPS13, H2BC4, ALG1L1P, BUD31, NRDE2, ARPP19, MED4, PPP1R2, DYNC1H1, PAM16, SYF2, PRPF3, LAS1L, PDCD7, EXOSC4, INCENP, RPS2, CHERP, NUP214, COPS6, SNRNP35, TBL3,
DSN1, RPL4, USPL1, CDC26, CLTC, PCID2, CCT7, EXOSC7, TARS1, THOC5, OPA1, YJU2B, RPF2, ATP6V0D1, PSMA4, H2BC15, ADAR, POLR3K, EIF2S1, AURKA, MAT2A, GPS1, UBA1, IMP4, NUP205,
SF3A1, ELOB, KRR1, UTP15, NUS1, RPS25, SMC2, BMS1, CTNNBL1, CDC42, PGD, EIF6, SKA3, USP36, SMC1A, PHAX, MRPL34, NFS1, ZPR1, UTP4, ETF1, ZNF705D, CNOT7, UBE2L3, WDHD1,
CTCF, DCTN5, POLR1H, POP7, MRPS21, ALDOA, AKIRIN2, CDC6, MED28, DDOST, USP37, FBXO5, SPCS3, EIF3I, ORC1, POP4, GTF2E1, TUBA1C, TPR, PNO1, TRNT1, TUBGCP2, HMGA1, TUBB, NOC4L,
CHCHD5, YARS1, H2BC13, TPT1, POMP, PAK1IP1, ELOC, TFIP11, HCFC1, DHFR2, SAP18, RBM25, SNRNP70, NCAPH2, RPP30, RPS6, COPS8, ARCN1, RIOK2, RPLP2, NAA10, RFC4, KRTAP5-11, KRTAP5-6, DHX38,
DDX49, MAD2L1BP, CDC73, COXFA4, ECT2, PDCD11, BCLAF1, PSMD1, DDX23, EXOSC2, RPLP0, INTS7, CDC40, SNAPC4, RBM42, ATP5MG, NRF1, GAK, MTPAP, KRTAP9-4, EXOC3, CENPL, SFSWAP, UBTF, RFC3,
PREB, UBB, STRAP, CMPK1, CLSPN, NDUFB9, RPL27, EWSR1, WDR12, NOL7, NOL10, KANSL3, POM121C, XRCC5, NUDT21, RCL1, ANLN, EIF2S2, SLC7A6OS, H2AC17, NVL, SSRP1, EIF4G2, TBCA, PES1,
RPL35A, SRRM1, FDX2, MASTL, TUBGCP5, TRAPPC5, NOB1, SEM1, COX17, BACC1, HAUS4, MT1E, PNPT1, RPL35, ELL, RNGTT, SFPQ, PDRG1, PRPF6, MED22, UBA3, FBL, SDAD1, SIN3A, SNRPB2,
CSDE1, RHEB, PSMD13, LCE1A, CSNK1A1, LSG1, WDR36, MED17, MRPS10, SPOUT1, ZNF830, RMP24, POLR3E, SCFD1, RBBP8, NOL9, TOP1, PCF11, WTAP, MCM3, DHX9, FARSA, TBCB, QARS1, MMS22L,
DDX3X, UBE2S, BRIX1, HYOU1, CCDC174, POTEI, NDC80, CACTIN, RBBP4, MRPL36, TRAPPC1, EIF3G, PRPF40A, NOP14, MED20, THOC1, CHAF1A, RBM8A, PSMG3, GBF1, EFL1, BNIP3, RPS18, CCT5, ZBTB11,
GMNN, WBP1, CDK7, KIAA1143, BANP, RARS1, LDHA, DDX20, RAD17, MCM10, LIN9, DDX41, SYS1, ATP6V1C1, RPL12, PSMC1, HMGB3, EXOSC8, CFL1, GARS1, NUP88, SKA2, MFN2, ESS2, SSX4,
CTR9, USP10, MCM4, H2BC21, HSPE1, PAF1, UBA6, KRTAP4-11, NAA15, GPN3, ISG20L2, PRKRA, NLE1, GTF2F2, UTP25, CHMP6, PRDX3, SART1, RNF20, DDX51, GRPEL1, NRBP1, NMD3, NHP2, RNPS1,
NUP107, TSR1, PFDN1, MCTS1, PRPF18, VDAC1, MIS18A, CCDC59, RMP64, NGDN, POLR3F, NUP98, NCAPH, H2AC16, NUP160, NCAPD3, LIN52, HMGCR, GGTLC1, AK4, ZRSR2, H2AZ1, KRTAP4-2, SAE1, SNAPC3,
DUXA, RNPC3, CDCA8, PRR13, VPS37A, SNAPC1, UTP11, WDR77, CARS1, SON, FAM32A, POLR1C, RABL2A, GINS3, USP5, ATP6V1E1, DDX46, H2BC11, NOC2L, EXOSC5, EIF3CL, ANAPC11, ATP6V1G1, RPS10, LCE1F,
PLGLB2, MTOR, MIS18BP1, KRTAP5-1, RAE1, TTK, SLBP, POLR1A, RRP1, UTP14A, ATP6V1D, PIGY, SRP68, DNTTIP2, RBMX2, H2AC6, BUD13, SDHC, ACTB, UQCRFS1, ATP6V1B2, RTEL1, NUP93, PFDN6, H2AC18,
CHCHD4, NACA, DPH3, PPP1R8, MAX, KRTAP21-1, AATF, SMARCE1, AK6, NAA20, IK, ZCCHC9, HAUS8, UBE2NL, PSMB6, SUGT1, INTS3, PSMD7, BYSL, SRRT, COPS4, LSM6, DSCR4, LGALS9, EIF2B3,
TIPIN, AMY1B, FSAF1, TRAPPC4, LETM1, SUPV3L1, FNTA, MRPL17, MRPL57, HSPA5, SNF8, CKAP2, AHCTF1, PFDN5, UBE2V1, SLC35B1, WNK1, THAP5, OIP5, 729574, AGAP6, RFC2, SENP6, UTP6, AFG3L2,
PCBP1, RASA4, SPDYE1, LCE2D, ZNG1C, NUP62, SMS, POTEJ, UGT1A7, RANBP2, ARTN, EEF1B2, ERCC2, NOP53, SMC3, KRTAP4-8, TMEM183A, BRF1, KIF20A, GTF2A2, RAD21, DDX11, EXOC4, RPL37, TOMM40,
XPO1, UBA2, COX20, H2BC6, NUFIP1, FARSB, CUL1, PA2G4, ATXN10, RABGGTB, MCPH1, BOP1, CAB39, DEXI, CSTF3, H3-4, NUP35, TAF1A, CRIPTO, CEP55, NISCH, TBC1D10C, HNRNPL, ABT1, ELAC2,
CIAO2B, DPCD, LIMS3, CCNB1IP1, KIFBP, RPAP3, ACTL6A, SRP72, TUBGCP6, PYURF, GMPPB, GPKOW, MPRIP, POLR2M, CCT4, ING3, TMA16, COX7B, EXOC2, DDX39B, ZC3H18, POLA1, CENPI, ADSS2, TRA2B,
MRPS5, COPG1, TUBG2, SCG5, PCM1, TAF1B, PGGT1B, SMARCA5, SMG6, TIMCC, MRPL43, PARL, SMNDC1, RPE, MRPL10, RBBP5, ZNF335, RAMAC, ENPP3, ENY2, MRPL50, DEFB118, PPIE, HNRNPC, MYL12A,
ACIN1, RPAP2, TINF2, SLC3A2, COIL, UTP18, GTF3C2, SRCAP, EIF1AD, TIMM13, ACTR2, PABPN1, NUP50, POLR3C, LYPLA1, NAA25, URB1, HDAC3, SYT15, PRMT5, ZNF382, PSMD4, MVK, SRFBP1, ZC3H13,
KDM2A, SSB, RIOK1, RIPK3, SNUPN, NDUFB7, MCRS1, POLR1E, RHOA, SRSF6, RPF1, NDUFB3, EIF5, RBM10, BUB1, DNAJA1, BET1, NRBF2, ROMO1, VTI1B, GTF2F1, PRPF39, LTV1, PTPN11, PPP2R5C,
FADD, MED27, PCK2, GNL3L, SVBP, WDR82, H2AC12, POU5F1, NAE1, CDCA5, TDP2, SPCS2, TXN, ABRAXAS1, SMC6, UQCRH, ABHD17A, EIF3C, H2BC8, MRPL38, AP1S2, SCAF1, PLA2G10, ACO2, TBL1XR1,
RBM19, ZBTB17, MIS12, KMT2B, RBM28, ZNF207, MED21, VDAC2, NDUFAB1, SLC39A10, DSTN, COG3, AK2, DNAJC17, YWHAE, RAB1A, PNN, DENR, RALBP1, FKBP1A, FIS1, ZNF143, CHMP4B, CEBPZ, TRAIP,
TCOF1, HTATSF1, CXADR, BIRC6, CHCHD1, CHMP3, RAP1B, OSBP, LCE2C, DNM2, DAP3, RNF123, SCARF1, EIF3E, INTS1, KANSL1, EIF4E, CIAO1, CNOT1, NDUFC2-KCTD14, PELP1, LSM11, ISCA1, RRP7A, EXOC1,
BORA, BDP1, ANGPTL5, PDCD6IP, SMG5, VCX2, H2BC18, TGS1, RALGAPA1, SLC9B1, CNOT2, BTBD6, UTP20, RPL26L1, FAM91A1, ZNF285, DCAF6, PSMG1, SRP9, MRPL45, EIF5AL1, WDR5, HSPA8, CPSF6, H2AX,
EBNA1BP2, TM2D2, YAE1, CHURC1, TRAM1L1, RTF1, DDX27, MT1B, ZNF236, RFT1, SEC61B, ACACA, KRTAP5-3, AKR1B15, UTP23, HPCAL1, LSM14A, CENATAC, ATP5F1A, CMC1, DRD5, SETD1A, GTF2H4, SMG1, RFC1,
RCN1, ATP5MC2, RAB6A, ATP5PB, CIT, RBM18, KCNJ9, ATP5MC1, EIF1AY, YARS2, DHX36, DNAJC8, CIAPIN1, FCGR1BP, NDUFAF4, DDX52, DDX55, SLC25A3, MRPL23, THOC6, MRPS11, TACC3, IPO7, CCDC51, KRTAP19-6,
CHCHD3, WARS1, UBC, PIGC, LAMTOR3, TRIM49, ELP4, PTMA, CEP290, CASTOR3P, SCGB1C1, BLOC1S6, ZNF559, HNRNPH1, HIGD2A, NPM1, ODF1, NFE2L3, SLC25A38, ARGLU1, ZNF492, KRTAP4-7, MAGED4, DEFB129, KRTAP12-4,
RPE65, FCGR1A, MOS, CDK12, NDUFC2, POTEG, RPP40, ACTG1, GFPT1, CSTF1, PROS1, ATP6AP1L, SAMM50, PRP4K, TRIM37, HOXB9, H3C15, EIF1, TSLIG1, PLAC9, METTL17, SUDS3, ZNF407, PSMC5, GEMIN5,
HUWE1, QRSL1, ZNF593, PAXBP1, CAND1, CCNYL1, H3C4, HLA-A, EDDM3B, BUB1B, TOP3A, TFDP1, ALG10, KPNA4, RIC1, USP7, ZMAT2, JUNB, MRTO4

Screen: Cell-essential genes in TE-9
Genes with a Scaled Bayesian Factor (BF) greater than 0 were identified as fitness genes (hits) for this cell line in this CRISPR screen. The modified BAGEL analysis computed gene-level BFs by the sgRNAs by averaging them instead of summing them. A 5% FDR threshold was used.
Cells: TE-9 (Esophageal Squamous Cell Carcinoma Cell Line)
Setup: Timecourse, 14 Days
Phenotype: cell proliferation
